Naproxen_CHP-212
Homo sapiens, Harmonizome dataset Tahoe Therapeutics Tahoe 100M Perturbation Atlas

Naproxen perturbation in CHP-212 cell line (Tahoe Therapeutics)

Set type: drug perturbation
Association: gene-drug perturbation associations by differential expression of gene following drug perturbation
Measurement: gene expression by RNA-seq

Increased expression (100):
- VIM (vimentin)
- HSP90AB1 (heat shock protein 90 alpha family class B member 1)
- EEF2 (eukaryotic translation elongation factor 2)
- MYCN (MYCN proto-oncogene, bHLH transcription factor)
- COL1A1 (collagen type I alpha 1 chain)
- COL3A1 (collagen type III alpha 1 chain)
- MSI2 (musashi RNA binding protein 2)
- RPL4 (ribosomal protein L4)
- SPTBN1 (spectrin beta, non-erythrocytic 1)
- VGF (VGF nerve growth factor inducible)
- NPM1 (nucleophosmin 1)
- ZMIZ1 (zinc finger MIZ-type containing 1)
- HSP90AA1 (heat shock protein 90 alpha family class A member 1)
- UBC (ubiquitin C)
- MYH9 (myosin heavy chain 9)
- NCOR2 (nuclear receptor corepressor 2)
- PCBP2 (poly(rC) binding protein 2)
- HNRNPA1 (heterogeneous nuclear ribonucleoprotein A1)
- AHNAK (AHNAK nucleoprotein)
- HMGB2 (high mobility group box 2)
- ACTG1 (actin gamma 1)
- PKM (pyruvate kinase M1/2)
- MED13L (mediator complex subunit 13L)
- SRRM2 (serine/arginine repetitive matrix 2)
- RPS27A (ribosomal protein S27a)
- POTEF (POTE ankyrin domain family member F)
- PRRC2C (proline rich coiled-coil 2C)
- DNAJC5 (DnaJ heat shock protein family (Hsp40) member C5)
- GULP1 (GULP PTB domain containing engulfment adaptor 1)
- EEF1A1 (eukaryotic translation elongation factor 1 alpha 1)
- VMP1 (vacuole membrane protein 1)
- EIF4A1 (eukaryotic translation initiation factor 4A1)
- COL18A1 (collagen type XVIII alpha 1 chain)
- USP9X (ubiquitin specific peptidase 9 X-linked)
- SEPTIN9 (septin 9)
- GOLGA4 (golgin A4)
- AKT3 (AKT serine/threonine kinase 3)
- PRRC2B (proline rich coiled-coil 2B)
- ATP2B4 (ATPase plasma membrane Ca2+ transporting 4)
- FTH1 (ferritin heavy chain 1)
- ASAP1 (ArfGAP with SH3 domain, ankyrin repeat and PH domain 1)
- HSPA8 (heat shock protein family A (Hsp70) member 8)
- DSCAM (DS cell adhesion molecule)
- HSPD1 (heat shock protein family D (Hsp60) member 1)
- PHLDA1 (pleckstrin homology like domain family A member 1)
- NAP1L1 (nucleosome assembly protein 1 like 1)
- PPFIBP1 (PPFIB scaffold protein 1)
- ARID4B (AT-rich interaction domain 4B)
- ENO1 (enolase 1)
- RACK1 (receptor for activated C kinase 1)
- SET (SET nuclear proto-oncogene)
- BCLAF1 (BCL2 associated transcription factor 1)
- EIF3A (eukaryotic translation initiation factor 3 subunit A)
- ZCCHC7 (zinc finger CCHC-type containing 7)
- SRP14 (signal recognition particle 14)
- FLNA (filamin A)
- RHOA (ras homolog family member A)
- NCKAP1 (NCK associated protein 1)
- CALR (calreticulin)
- PSD3 (pleckstrin and Sec7 domain containing 3)
- FAM107B (family with sequence similarity 107 member B)
- FNDC3B (fibronectin type III domain containing 3B)
- HNRNPC (heterogeneous nuclear ribonucleoprotein C)
- SOX9 (SRY-box transcription factor 9)
- ZFP36L1 (ZFP36 like 1 zinc finger CCCH-type)
- MATR3 (matrin 3)
- ERRFI1 (ERBB receptor feedback inhibitor 1)
- PTMA (prothymosin alpha)
- PDGFRB (platelet derived growth factor receptor beta)
- LPIN1 (lipin 1)
- CTNNB1 (catenin beta 1)
- DIP2C (DIP2 acetate--CoA ligase C (putative))
- NALF1 (NALCN channel auxiliary factor 1)
- GPRC5A (G protein-coupled receptor class C group 5 member A)
- ANKRD11 (ankyrin repeat domain 11)
- RPL3 (ribosomal protein L3)
- KDM4B (lysine demethylase 4B)
- SMAD3 (SMAD family member 3)
- ZBTB20 (zinc finger and BTB domain containing 20)
- TXNRD1 (thioredoxin reductase 1)
- TOMM20 (translocase of outer mitochondrial membrane 20)
- DYNC1H1 (dynein cytoplasmic 1 heavy chain 1)
- PCNX1 (pecanex 1)
- NFE2L1 (NFE2 like bZIP transcription factor 1)
- ATXN2 (ataxin 2)
- ANKS1A (ankyrin repeat and sterile alpha motif domain containing 1A)
- IGF2BP2 (insulin like growth factor 2 mRNA binding protein 2)
- HNRNPK (heterogeneous nuclear ribonucleoprotein K)
- BRWD1 (bromodomain and WD repeat domain containing 1)
- ARHGEF12 (Rho guanine nucleotide exchange factor 12)
- HNRNPDL (heterogeneous nuclear ribonucleoprotein D like)
- VEGFA (vascular endothelial growth factor A)
- ARHGAP9 (Rho GTPase activating protein 9)
- HNRNPU (heterogeneous nuclear ribonucleoprotein U)
- TANC1 (tetratricopeptide repeat, ankyrin repeat and coiled-coil containing 1)
- HDGF (heparin binding growth factor)
- NRIP1 (nuclear receptor interacting protein 1)
- IPO7 (importin 7)
- AKAP12 (A-kinase anchoring protein 12)
- QKI (QKI, KH domain containing RNA binding)

Decreased expression (100):
- DDX1 (DEAD-box helicase 1)
- IGF2 (insulin like growth factor 2)
- RPL38 (ribosomal protein L38)
- SYT1 (synaptotagmin 1)
- P4HA1 (prolyl 4-hydroxylase subunit alpha 1)
- ADGRG6 (adhesion G protein-coupled receptor G6)
- NCAM2 (neural cell adhesion molecule 2)
- BPTF (bromodomain PHD finger transcription factor)
- NRG1 (neuregulin 1)
- NFAT5 (nuclear factor of activated T cells 5)
- HAND2 (heart and neural crest derivatives expressed 2)
- RBPJ (recombination signal binding protein for immunoglobulin kappa J region)
- TLE4 (TLE family member 4, transcriptional corepressor)
- RPLP1 (ribosomal protein lateral stalk subunit P1)
- CLTC (clathrin heavy chain)
- MBD5 (methyl-CpG binding domain protein 5)
- PHF14 (PHD finger protein 14)
- ITPRID2 (ITPR interacting domain containing 2)
- REV3L (REV3 like, DNA directed polymerase zeta catalytic subunit)
- EDEM3 (ER degradation enhancing alpha-mannosidase like protein 3)
- EIF1 (eukaryotic translation initiation factor 1)
- MBTD1 (mbt domain containing 1)
- LIMS1 (LIM zinc finger domain containing 1)
- RPL35A (ribosomal protein L35a)
- H3-3B (H3.3 histone B)
- TPST1 (tyrosylprotein sulfotransferase 1)
- PTPRD (protein tyrosine phosphatase receptor type D)
- PDE4D (phosphodiesterase 4D)
- GBE1 (1,4-alpha-glucan branching enzyme 1)
- NREP (neuronal regeneration related protein)
- ACBD6 (acyl-CoA binding domain containing 6)
- BCAS3 (BCAS3 microtubule associated cell migration factor)
- ANKS1B (ankyrin repeat and sterile alpha motif domain containing 1B)
- LINGO2 (leucine rich repeat and Ig domain containing 2)
- ADGRB3 (adhesion G protein-coupled receptor B3)
- PTPN13 (protein tyrosine phosphatase non-receptor type 13)
- PPP4R3B (protein phosphatase 4 regulatory subunit 3B)
- UNC5C (unc-5 netrin receptor C)
- RPS24 (ribosomal protein S24)
- GREM2 (gremlin 2, DAN family BMP antagonist)
- SMYD3 (SET and MYND domain containing 3)
- LIMCH1 (LIM and calponin homology domains 1)
- PLEKHA5 (pleckstrin homology domain containing A5)
- NPEPPS (aminopeptidase puromycin sensitive)
- CENPF (centromere protein F)
- MAP3K2 (mitogen-activated protein kinase kinase kinase 2)
- BOD1L1 (biorientation of chromosomes in cell division 1 like 1)
- DPH6 (diphthamine biosynthesis 6)
- NEK7 (NIMA related kinase 7)
- RPL12 (ribosomal protein L12)
- RFX3 (regulatory factor X3)
- MYH10 (myosin heavy chain 10)
- ASPM (assembly factor for spindle microtubules)
- TENT2 (terminal nucleotidyltransferase 2)
- SCAF11 (SR-related CTD associated factor 11)
- STXBP5 (syntaxin binding protein 5)
- ARIH1 (ariadne RBR E3 ubiquitin protein ligase 1)
- KAT6B (lysine acetyltransferase 6B)
- TAS2R14 (taste 2 receptor member 14)
- SNAPC3 (small nuclear RNA activating complex polypeptide 3)
- TNKS2 (tankyrase 2)
- ERBIN (erbb2 interacting protein)
- PHF21A (PHD finger protein 21A)
- RBMX (RNA binding motif protein X-linked)
- ANKRD50 (ankyrin repeat domain 50)
- TOP2A (DNA topoisomerase II alpha)
- B2M (beta-2-microglobulin)
- BSG (basigin (Ok blood group))
- INTU (inturned planar cell polarity protein)
- NHS (NHS actin remodeling regulator)
- PBX1 (PBX homeobox 1)
- SYNE1 (spectrin repeat containing nuclear envelope protein 1)
- FHIT (fragile histidine triad diadenosine triphosphatase)
- PRTG (protogenin)
- PIK3C2G (phosphatidylinositol-4-phosphate 3-kinase catalytic subunit type 2 gamma)
- TMTC2 (transmembrane O-mannosyltransferase targeting cadherins 2)
- PHOX2B (paired like homeobox 2B)
- TFB1M (transcription factor B1, mitochondrial)
- PRR11 (proline rich 11)
- NBEA (neurobeachin)
- FBXL4 (F-box and leucine rich repeat protein 4)
- RPL19 (ribosomal protein L19)
- STC1 (stanniocalcin 1)
- PDE3A (phosphodiesterase 3A)
- SCN9A (sodium voltage-gated channel alpha subunit 9)
- PIBF1 (progesterone immunomodulatory binding factor 1)
- NFX1 (nuclear transcription factor, X-box binding 1)
- KCNT2 (potassium sodium-activated channel subfamily T member 2)
- SLIT2 (slit guidance ligand 2)
- RHOBTB3 (Rho related BTB domain containing 3)
- EYA1 (EYA transcriptional coactivator and phosphatase 1)
- TENM3 (teneurin transmembrane protein 3)
- CDC27 (cell division cycle 27)
- FNBP1 (formin binding protein 1)
- RPS5 (ribosomal protein S5)
- PIK3C2A (phosphatidylinositol-4-phosphate 3-kinase catalytic subunit type 2 alpha)
- SON (SON DNA and RNA binding protein)
- PCDH10 (protocadherin 10)
- RPS11 (ribosomal protein S11)
- TMEM263 (transmembrane protein 263)
